Organism: Homo sapiens
Source: Enrichr library LINCS L1000 Chem Pert
Set type: genes differentially expressed after treatment with a drug or compound
Resource: https://clue.io/

Up-regulated or higher (173):
NPEPL1 PIP4K2A BCL6 MELK MAP2K2 CD93 PRPF18 FBXO24 RREB1 APOOL MAPKBP1 RPA1 ZNF586 GHR AKAP9 AOX1 TMEM97 TCP11L1 HSPH1 NOTCH1 CD163 FAM182B CCDC144A TCP10L NBR1
KAT2B HMBS KRTAP9-9 APOE FBXL6 COCH PLS1 ACOX1 COL18A1 CTSS PBX1 ST8SIA3 AKR1C3 TEDC2 ADAMTS8 IGHM KIF18B WNT7A AIMP1 KCNQ1 NCR3 ATP6V0A2 AURKA ENDOU AAK1
WASHC3 NACA HNRNPH2 BNIP3 ANXA11 ITGA8 WSB1 MTMR7 KCNS1 PPP2R5D IFT122 GOLGB1 TFG PRAMEF11 RAB3GAP2 TCP10L3 AMACR ADH5 HMOX2 OSBPL7 FAH BBIP1 SYNRG APEH PPP1CC
BCL7C DHRS12 NPTN DNASE1L2 MEIS3P1 KLHL26 APBB2 CDKN2A FKBP3 AP1S1 FERMT2 ITCH NR0B1 ETAA1 TAF7L NAXD ARSD ETF1 WSB2 AHCYL2 CD4 ITGB4 CDC14B ACOT11 C2CD2L
RETREG2 LAP3 GAR1 GAL ENPP1 AFF1 DTNB ARHGAP11A EIF3A PSEN1 ST3GAL6 PMEPA1 DST TAF9B ARFGEF1 PRKCQ KDM6A AGFG2 REEP4 IMPG1 NR0B2 INO80B POGLUT2 ELK1 FAM174C
EIF2D ATRX ALMS1 COPS7B PROS1 FLNA TCF12 ACKR4 DYNC1LI2 FRMPD1 DCTN5 RARB DUSP1 IFT81 TGFBR2 CCNA1 ACTL7A NPAS1 ZNF821 COPS8 APOA1 IGSF3 GNA14 BAX CAPG
GADD45A CYP2E1 FUT1 KIRREL1 FRS2 CRISP1 CPNE6 CYP1A2 ALDOB GYG2 CDK13 ZNF862 NPTX1 DDX27 CPOX NUDCD3 ORC1 RNH1 NSUN5 CYP2U1 ZNF83 PTGES KSR1

Down-regulated or lower (119):
AASDHPPT, ABCF2, ACTN4, ACTR2, ACTR5, ACYP2, ADCY2, ADCY3, ADGRE3, ADM, AIMP2, ALX3, AP1M2, AP3D1, APC2, ARID5B, ARIH2, ATP2C1, ATP6V1D, B3GALT1, BAHCC1, BBS4, BCL2L1, BGN, BLZF1,
BRD4, C3, CADM4, CALML5, CAMSAP1, CAPZB, CARD10, CASP3, CBLB, CCL5, CCNF, CD28, CDK5RAP3, CDKN1C, CISD1, CLDN7, CLEC4M, CRHR2, CTNND1, CTRL, CYFIP2, DAXX, DCHS1, DDX3X, DEGS1,
DHX34, DKK3, DMAC2L, DMTF1, DNAH17, DNAJC4, DNASE1L1, DOCK6, DOK4, DRAM1, DTX3, EBAG9, EHMT1, EIF3M, EIF4A1, ELF5, ESR2, EXO5, FDFT1, FGA, FZD1, GAA, GAPDH, GAS2, GDI2,
GET1, GHITM, GNPDA1, GUF1, H2BC8, HIKESHI, HLA-DMA, HROB, HSPD1, IL1A, IL4R, JMJD6, JPT2, KDELR2, KLF9, KNG1, LYRM1, MAPKAPK2, MNAT1, MYL9, NOP14-AS1, NOSIP, NPR2, NTRK2, NUS1P3,
NUSAP1, OXA1L, PRB1, PTPN1, RAB3GAP1, RAC2, RBM12B, RECK, RFC2, RFX5, RPN1, SH3BP5, SMNDC1, SSTR3, TCERG1, TMCO1, TP53BP1, UBE2J1, ZNF395

Set: CPC003 HA1E 6H-trichostatin a-10.0
